Organism: Mus musculus
Source: Enrichr library RNAseq Automatic GEO Signatures Mouse
Set type: genes differentially expressed between conditions of a GEO RNA-seq study

Up-regulated or higher (250):
4930524B15Rik, 4930579G24Rik, Abca5, Abo, Adarb1, Afg2a, Als2, Amd-ps3, Anln, Arfgef3, Asf1b, Aspm, Rad54l, Aurkb, Bard1, Bbs1, Bltp1, Brca2, Brip1, Btbd18, Bub1, Bub1b, Cand2, Ccdc112, Ccdc18,
Ccdc88c, Ccna2, Ccnb3, Ccne2, Ccnf, Ccp110, Cdc20, Cdc45, Cdc6, Cdca8, Cenpe, Cenpf, Cep55, Cherp, Chtf18, Ckap2, Clspn, CN725425, Cntrl, Cntrob, Cplane1, Ctcfl, Dazl, Dbf4, Dcaf8l,
Ddx43, Dennd5b, Dlgap5, Dmc1, Dmrtc1c2, Dmxl2, Dnah7c, Dnph1, Dock3, Dsn1, Dtl, Dync2h1, E2f7, Ect2, Edc4, Eif5a2, Elavl3, Eme1, Esco2, Espl1, Fam117a, Fam216a, Fam90a1b, Fancd2, Fanci,
Fbn2, Fbxo47, Fignl1, Fmr1nb, Fnip1, Fsd1l, Gen1, Gm15459, Gm15501, Gm18609, Gm4204, Gm4779, Gm6641, Gm8334, Gm8929, Gpat2, Gpc2, Gpsm2, Gtse1, H2bc26, Has3, Haus6, Hells, Hmgb2, Ifi213,
Ift80, Iho1, Inca1, Incenp, Ints7, Iqcb1, Kdm3a, Kdm5b, Kif11, Kif14, Kif20a, Kif22, Kif23, Kif24, Kifc5b, Knl1, Kntc1, L3mbtl2, Lcorl, Madd, Majin, Mbtd1, Mcm10, Mcm5, Mcmdc2,
Mdc1, Meiob, Mis18a, Mis18bp1, Mki67, Atr, Mms22l, Mphosph8, Mreg, Msh5, Myo9a, Ncapd2, Ncapg, Ncapg2, Ncaph, Nell2, Nf1, Nol8, Nsd2, Nsl1, Nup133, Nup205, Obscn, Odf2l, Oip5,
Orc1, Otud7a, Papolg, Pask, Pcgf5, Pcid2, Pgm2l1, Piwil2, Pld6, Plekha5, Plk5, Pola2, Pole, Polq, Pramel1, Prc1, Prss50, Ptprr, Ptprs, Rad18, Rad51ap2, Rad54b, Rad9b, Radil, Rbl1,
Rbpj-ps3, Recql4, Rexo5, Rfc4, Rgs12, Rnf227, Rnf6, Rps6ka6, Rps7-ps3, Rrm2, Runx3, Sack1d, Setx, Sfmbt1, Sfmbt2, Sgo1, Sgo2a, Shank1, Ska3, Smc2, Smc4, Snrnp200, Snx27, Sohlh2, Spag5,
Spdl1, Spice1, Stil, Stmn1, Stox1, Stxbp5l, Supt20-ps, Sycp3, Tacc3, Taf9b, Tbc1d1, Tc2n, Tdrd1, Tdrd9, Tdrkh, Terb2, Tex14, Tex15, Tex16, Ticrr, Tktl1, Tnrc6c, Top2a, Top6bl, Topbp1,
Tph2, Traip, Trim52, Trpc1, Ttc21b, Tube1, Tut4, Ube2t, Ugt8a, Uhrf1, Urb1, Urb2, Wdfy4, Wdr17, Wdr35, Rad51, Ythdc2, Zbtb44, Zcwpw1, Zfp287, Zfp382, Zfp41, Zfp850, Zgrf1, Zwilch

Down-regulated or lower (249):
3110053B16Rik Abhd6 AC152063.15 Acot6 Actb Adam33 Adam8 Adamts7 Adgrf2 Agt Angpt1 Angpt4 Angptl2 Antxr2 Apcdd1 Apol10b Arl4c Asic1 Asic2 Atf5 Atp6v0c AU021092 B2m BC003965 BC017158
BC034090 Bcl2l11 Bhlhe41 Bnipl Cacnb3 Cavin4 Ccdc107 Cd248 Cd300ld5 Cd59a Cd80 Cdipt Cdk16 Ceacam16 Chrna4 Clca1 Cldn5 Cldnd1 Cmtm7 Cnga2 Cntnap1 Commd6 Coq10a Cox6a1 Cox7b
Cox8a Crocc2 Cryge Cstb Ctxn1 Cxcl10 Cxcl12 Dcxr Derl1 Des Dgkg Dipk2b Dpf3 Dpm3 Dpysl5 Dram1 Dyrk2 Egfl6 Elovl6 Eogt Nbl1 Epha4 Erg28 Etfb Fam222a
Farp1 Fcer1g Fgf1 Fgfr4 Fggy Fkbp7 Flvcr2 Fmod Fndc4 Foxp4 Frmd4b Fuca1 Fuca2 Fxyd7 Gas1 Gbp4 Gbp6 Gbp8 Gdf10 Glb1l3 Gm10053 Gm10600 Gm13302 Gm15280 Gm17043
Gm20708 Gm5069 Gm5859 Gprc5c Gsdmd Gstm3 H2-Eb1 H2-M3 H2-Q6 Hacd2 Hacd4 Hpgds Igf2 Igfbp4 Il34 Inka1 Inpp5j Itk Itpk1 Jtb Jund Kcng2 Elk3 Kdelr2 Kif1a
Kirrel3 Krt18 Ldb2 Lgals1 Lmo2 Lpar1 Lpcat2 Lrp11 Ly6e Lyrm2 Macroh2a2 Mamstr Mapk3 Matn2 Med10 Mettl26 Mgat3 Mmp15 Mmp24 Mrap Mrps12 Nectin1 Nfkbiz Nherf2 Nkain4
Nradd Nrn1 Nt5c3b Nudt7 Oaf Opcml Opn3 Or51e1 Orm1 P2rx1 Padi4 Pappa Pcdhgb5 Pkn3 Pla2g2d Plac9 Plekhb1 Plekho1 Pofut2 Prr13 Prrg2 Prrx1 Prxl2a Ptgds Ptges
Ptges2 Ptn Pmp22 Rab5if Ramp1 Rasl10b Rgl2 Rmdn2 Rnf181 RP24-560O24.2 Rpl39 Rtl8a Rtn4rl1 S100a1 Sar1a Scart1 Scn1b Scx Selenom Selenot Sema3d Sfrp1 Shisa4 Shisa6 Siglech
Slc13a4 Slc1a3 Slc22a17 Slc25a29 Slc33a2 Slc37a4 Slc38a1 Slco1a4 Smad7 Smim26 Sncb Sned1 Snhg11 Spire2 Syne4 Synpo Tagln Tceal3 Tdrp Tesc Tgtp1 Tgtp2 Tlcd2 Tlcd3b Tm4sf1
Tmbim6 Tmed1 Tmeff1 Tmem109 Tmem117 Tmem254 Tmem64 Tmem9b Tppp3 Triap1 Trib3 Trim62 Tspan18 Ube2d1 Ufc1 Upk1a Vegfc Vldlr Vps37b Vstm2b Wfdc6a Wwtr1 Xpnpep1 Zfpm1

Gene list: Seminiferous Tubes Stage Spermatogenesis GSE93327 1
Study: GSE93327
